Gene list: BRD-K44078665
Species: Homo sapiens
Database: Harmonizome dataset LINCS L1000 CMAP Chemical Perturbation Consensus Signatures
Set type: small molecule perturbation
Association: gene-small molecule associations by differential expression of gene following small molecule perturbation
Measurement: gene expression by L1000 assay

Increased expression (211):
GADD45B, UBL3, DEPP1, SLC9D1, COPZ2, SLC5A5, CCDC6, NEIL1, TRIM13, TBC1D1, SINHCAF, CNN3, DUSP22, FIBP, LSM12, PHF11, RAB13, ZNF710, LLGL1, TIAL1, SLC29A2, ARHGEF28, ZNRD2, BECN1, IFITM3,
CSNK1A1, RAB3D, DAPK2, CAPN1, TUBA4B, DDR1, TAF10, POLDIP2, BBS1, PALLD, KCNQ1, APOC2, ABCB7, PIP4K2B, STK16, PRB1, GPX4, AMBRA1, PAN2, IFITM2, SAP30, FBN1, UCP3, AGPAT3, MRPL23,
THRAP3, TRIP6, FBXL2, GPX1, FAM193B, USP39, SLC66A1, STX10, SF3B4, SSR3, CD151, MS4A6A, SERPINF1, CHCHD7, YIF1A, COL11A1, YBX3, LZTS3, RNF141, B4GALT1, SF3B2, MYH6, USPL1, ZFPL1, SCNN1G,
SGK2, LAPTM5, HSPB1, ZBTB7B, COL5A1, FTL, CRYL1, PIGP, UBXN4, TMEM231, MUC4, SATB1, RER1, CDK9, HTRA1, NFE2L1, NAXD, SMAD7, CLCA2, LSS, NINJ2, H6PD, CD83, CRLF1, SLC2A10,
BCKDHB, CCL14, COPS7B, PSMB3, SNAI1, IDH2, RRAGD, HTRA2, GFUS, CCL17, SH3TC1, TMOD3, TADA3, PPP6R2, PPIB, BMPR1B, KPNA3, USP16, ZC3H7A, ZNF277, DDX50, CDK2AP1, PRDM16, MYL6B, NUDT3,
KCNC3, RPL3L, ATF6B, BDH2, SLC41A3, METAP2, COMP, TBC1D2, NINJ1, HDAC2, TBC1D8B, C11orf16, UQCC1, MXRA8, MACROD1, VPS26C, CHRNB1, CD9, SUGCT, WRN, NIPSNAP1, FAM114A1, AP3S1, MALT1, USP34,
EYA3, CCN2, AP1S2, ZNF22, GSTP1, ABCA1, GTF2IRD1, EML4, HMGB1, IRS2, S100A9, AGFG1, RIPK4, C1orf159, TMEM45A, SBF1, IFI30, APIP, MAN2B1, HNRNPL, TPD52, MGAT1, PGC, CAPG, TAOK2,
PMPCB, KLF3, BANF1, FAM171A1, AKAP13, WBP1L, ENO3, PEX5, GALNT2, NDUFS1, CFAP298, MAP3K10, MMACHC, LRBA, HOXB9, EIF4G1, HOOK2, ARHGAP26, QDPR, NFKB2, ARFIP2, MAP3K19, SLC1A2, HDAC5, ANKZF1,
ALPK3, P4HA2, SORBS2, PARVA, RIC8A, PHF3, GMDS, N4BP3, DBNDD1, SUMO3, CNGB3

Decreased expression (480):
KCNA1, OR11A1, CTAGE1, ZNF510, GS1-600G8.3, PPBPP2, PLSCR2, KRTAP2-4, TNN, ADAM23, NOVA1, OGN, OR1E1, MPPED2, TAS2R16, OR2J3, NOX3, MYO7B, ZNF701, BEGAIN, PAX4, TIAM2, OR6A2, ZSCAN9, QTRT2,
GNRHR, CCNJL, RAVER2, IFNA5, TAF1A, ZNF157, IFNA16, CYLC2, STXBP5L, MTMR7, CADPS, ZNF695, OR7A17, NSUN7, SEZ6L, AIPL1, TAS2R1, ZNF268, BAIAP2L2, ADCY10, C6orf47, IMPG1, CDH9, CCDC144A, ZNF770,
HSPA12A, ZNF287, OPN1SW, CHD2, XCR1, LSAMP, OR2F2, MC5R, GRIA4, SEMA6D, OR7E24, CENPQ, IFNW1, BPESC1, SPO11, SCN11A, EXOC6B, MCF2L2, GCM2, USP53, SNX29P2, CEACAM3, MCF2, PLCXD1, RFPL1,
FAM135A, CBFA2T3, ZNF391, ZNF180, H2BC12, STRADA, NPVF, PTHLH, VPS50, HESX1, RALYL, BTN1A1, XIAP, CA1, HERC4, FGF3, TRAIP, IFNA1, ADAM29, LDHAL6B, TRIM36, TEX12, LALBA, SLC2A4, SLC4A8,
IGSF9B, ADGRV1, PLA2R1, ARHGEF3, RRP15, MATN2, SI, VENTXP1, GRM7, DEPDC5, TRAPPC13, NMBR, BRAP, GPM6A, ZCCHC4, GRIN2B, GFM1, SBSPON, ZNF432, HDAC4, MS4A2, MC2R, POLR3B, SOX3, FCGR1A,
FLRT1, RGS7, WNT2B, ZNF222, BMP5, ZNF223, C10orf88, CALCB, RUNX1T1, MC3R, TNP2, AGBL3, ANKRD34C, TACO1, OR3A3, GTPBP10, TSBP1, GDF10, ZNF711, CDH10, KIF24, SPINT3, FAM13C, DPPA4, NANOG,
CSHL1, EPHA7, CDC45, HOXC5, EIF5A2, FAM186A, PI4K2A, CCDC121, NR5A1, TPH1, TRPC6, WRNIP1, SLC26A3, PKD1L1-AS1, FSCN3, PDZRN4, PVT1, ORC6, MYO3A, SIGLEC6, TAS2R8, YY1AP1, HRH4, ZNF329, PURG,
ASTE1, AKAP10, TERF1, RBL1, SMCHD1, AKT1, USP29, ZNF236, INHBC, MORC1, TNFSF13B, LCOR, ELAVL2, KRTAP9-9, CHRM2, CYSLTR1, LRP1B, FGF12, ANGEL1, CNKSR2, LRRTM4, PRND, LHCGR, GUCY2F, RAB40A,
GPM6B, MAP2K7, ZNF362, DAPP1, KERA, CDH4, ZNF835, MROH7, TRIM9, ZPBP, C2orf42, RAB9BP1, EMID1, NFE2, PPP1R11, MTNAP1, ITGA9, OTOR, HOXD1, ZNF81, GCM1, TSKS, LONP2, FBXO4, THAP9,
UBQLN3, PPP1R12B, ZNF484, CNTN6, TSHB, ZNF135, ATG3, RFPL1S, ADGRB3, TBC1D30, FGF4, TUBGCP4, MAT2A, ADAMTS6, KIAA0408, ITM2A, TUBB6, SYCE1L, ISOC1, SMIM14, ANKRD36BP2, CLSPN, NALF1, SLC6A14, DIAPH3,
ZNF674, KLHL28, DCLK2, NCALD, SCN1A, TNFRSF13B, RBM34, HSD17B2, CRB1, DSTYK, ZNF611, RAB3GAP1, SLC25A31, ZNF500, TPMT, EPPIN, BEAN1, GRIA3, HGFAC, TGFBR3, PKDREJ, GSTT1, CRYBB2P1, DNMT3L, DCX,
EFNB1, AGO4, AP4E1, ZNF480, MAML3, NIPSNAP3B, LPAR4, TLL1, PLAGL1, CHRNB4, HNRNPA3P1, SLC5A12, NRDE2, LIG3, KIAA1614, PAPOLB, CMA1, OLFML1, SMARCA2, POU1F1, CLCA3P, BSN, CERS6, KCNMB3, ELMO2,
PIWIL1, ZKSCAN4, TACR1, FAM204A, PPEF2, KCNB2, OR1A2, CCL8, CAMK1G, GAN, PEX5L, DMP1, PDE6C, ADAMTS9, TMOD2, RNF17, POLR1B, BRS3, BCAN, COL9A1, HTR4, OR2W1, ADCY1, ZMYM1, SNRK,
PHACTR4, TREML2, DENND5B, CCDC47, RASL11B, TDP2, ADGRL3, ZNF609, BPNT1, EPS15L1, MAGOHB, NRBP1, TFAP2C, CHRNB3, AFF2, TXK, GAD1, HPGD, NTNG1, OR7A10, RFPL3, FKBP6, SPATA2, HCN4, NRIP2,
ZNF749, URGCP, APOBR, TNFRSF8, SLC25A44, AVPR2, MIA2, ZNF613, PPARD, EN2, FBXW4P1, ZNF84, MAGEB3, PARPBP, OR3A1, OR2B2, ACAD8, PTGS2, BLCAP, RAE1, TAOK1, KCNH6, TRAPPC2, INTS7, DIP2A,
SLC24A2, TULP2, MYO16, GPRC5D, B3GALT5, TAAR2, LINC01587, ARHGAP11A, TMEM35A, NYX, CCDC177, AMELX, RDH5, CSRNP3, PSG1, TRPC5, NACA4P, DHFRP3, POPDC2, ARID4B, LEP, ZNF549, KCNJ10, FGF13, CACNA1I,
KNL1, TENT5C, RLN2, CNTN1, ZBTB33, CDH7, MFSD11, GRM6, NLGN4Y, SEMA6A, ZNF721, CCR4, TUBGCP5, SLC6A20, PRDM4, CFAP68, HHLA2, FGF20, ZNF80, ATXN3L, VPS4B, ZNF667, SOX18, ZNF8, VHL,
ATF5, IFNA8, SLC67A2, TTI1, OR10J1, PYHIN1, PCSK5, TMA16, HS2ST1, RHD, KCNK13, SPICE1, DDX5, IPPK, SLITRK3, ZNF174, EP300, RARS2, POLR1HASP, PTN, PI4KB, PGK2, LY6G6C, SRSF5, USP2,
SLC8A1, GUSB, KNOP1, SFPQ, AUNIP, VPS35, PCDH9, LGALS3BP, NPY5R, MTERF3, SLC22A13, MC4R, TRMT44, SLCO1A2, PNMA1, ZNF839, ZNF264, KLHL20, HS3ST3B1, ZNF14, LINC00474, INKA2, ZNF419, PTH, SLC25A5,
TAC1, CTNND2, TDRKH, CSN2, GOSR1
